Organism: Homo sapiens
Source: Harmonizome dataset LINCS L1000 CMAP Chemical Perturbation Consensus Signatures
Set type: small molecule perturbation
Association: gene-small molecule associations by differential expression of gene following small molecule perturbation
Measurement: gene expression by L1000 assay

Increased expression (291):
SPTB CEND1 VAX2 SLC12A5 S1PR4 HNF4A OPRL1 MYH13 SCN2A CCDC85B H2AC18 JPH3 SNCB HOXD12 ELAC1 NDST3 S100A5 P2RX3 MRPL2 KLF5 CD79B DUSP26 ARHGDIG PARD6A SHANK1
PRDM12 COA7 PYCR3 ASIC4 MEGF6 MASP1 MYT1L SPEG DYRK1B PSPN ANKRD2 CRYBB2 CCAR2 OR10H1 MRPL20 SSTR5 GFER ATXN7L1 SEMA6B HOXA6 TNFRSF4 S100G DGCR6L POU3F2 SLC26A1
ADGRB2 GBX2 CRX RAB11B AHDC1 GET1 PAK1IP1 ZNF821 NDUFA9 EPO NCBP2 NFIX ANKRD53 ERI3 TMEM106B DHODH SURF2 MRPL41 GYG1 CABP2 HTR3B FAAP24 RMDN1 MSI1 ARHGAP4
TRMT9B ADRA2B DNAH17 CELA3B DCTPP1 B4GALT7 BET1L GRIN1 GRTP1 SOX15 MRTO4 CCK GRM1 TFAP2A PPP1R2C EEF1AKMT2 FAM90A1 P2RX6 PPIL6 MIR124-1HG SLC6A11 MCAT AGAP2 PDCD1 PGPEP1
DMRT1 CCIN RRP7A DOK3 CACNG4 ELOA2 DUX4L8 MGMT GABRA1 COL9A2 GLP1R RAD51D KIF25 RIMS1 KCNC4 PMS2P4 PDLIM7 RBFOX1 RAB40C CCDC134 KLHL1 CBARP CDH7 SLC25A22 ZSCAN2
NXT1 PPP4C PITX3 PACS1 FPGS HPCAL4 LY6H TRNAU1AP POU3F4 DUSP9 SDHAF1 NUDT1 PAK6 ACTL7B PPP1CB CBX8 PLEKHO1 NKX6-1 SPIDR SOX1 EXOSC4 LDHA PKD2L1 GCNT4 KLHDC3
NKX2-8 CRACDL SMYD3 CDH10 GJA3 E2F1 GNA12 YBX2 APOA4 CLCN2 CACNB4 RPA3 TREH PTPRCAP G0S2 B4GALT2 MIIP NDUFB5 GET3 FGF8 EPHB1 HOXC5 SLC27A5 NABP2 CLDN9
ACOT8 PODXL2 GAS8-AS1 SLC11A1 RASGRP2 BMERB1 H1-1 GPR35 GNG4 SNRPG SLC6A7 IBSP JMJD4 EXOSC9 NCAPH2 EGFL7 CORT NOVA2 PRDM8 BCL7C LRP3 RAB31 KCNIP2 CA7 CXCR5
PRRX2 PAGE4 NOP14-AS1 TWF2 ADRB1 RCC1 ZNF205 ACTG2 PPP1R37 SEC23A USE1 TIPRL WDR70 C8G H1-3 BMP10 SYNDIG1 ADGRB3 VTCN1 MTMR6 SPI1 TSSC4 NKX3-2 HES2 PLPPR3
CACNA1S PKD1L1-AS1 TAGLN UMPS NCS1 TCF21 TIMM10 ZNRD2 GPM6A ADGRE2 CMC2 TRMU TSKS RAPGEF1 PLA2G2E PDXK NXPH3 H4C1 CBX3 FCHO1 DUSP21 SLC1A7 CDR1 TRIAP1 BTBD1
SH3TC1 HTR5A FOLR3 BSPRY MTSS2 NPAS1 AP4M1 IFT52 IL3RA GPD1 OXCT2 CEBPE IRX4 LRRC3 ASPHD1 ASGR1 ADSL RSPH6A LSM6 SERPINI2 GUCA1A TNFRSF8 MRPS11 ZNF696 RWDD2B
KCTD17 ZNF804A NAA10 DOC2B NPY FKBP8 DNMT3L INSRR SMARCE1 OPRM1 HCK MTCH2 ARF5 CDH18 TNS4 TIMM8B

Decreased expression (271):
RBM6, GNE, HNRNPA1, ATXN7, ZC3HAV1, AHCYL2, RBM5, BTG2-DT, KDM6A, EPRS1, MLPH, SERPINB4, UBR4, ECPAS, NKTR, IQGAP1, BTAF1, SECISBP2, KAT7, ACAD8, EP400, SETD5, SERPINB3, TSC1, PIAS3,
PDZD8, CLIP1, NUP205, WAPL, EZH1, PIGG, MDC1, XBP1, GNRH1, SEC31A, FNBP4, UNC13B, CDK2, ZSCAN32, WNK1, ANKRD17, ZNF609, ZC3H11A, VCP, RBM19, HERC1, PPT2, SEC16A, HERC2, DOCK9,
MCM3AP, POLA1, PNISR, DYNC1H1, JCHAIN, TRIP12, GRB10, AACS, ZBTB5, DCAF1, SRPK1, SSH1, USP9X, EVC, PLAA, ALG13, PABPC1, SETD4, EDRF1, ADAR, NFX1, ZNF638, MAN2A1, RPN2, CREBBP,
SLTM, CNOT1, KLHL3, EEF1A1, ENTREP3, BLTP1, ZFC3H1, GPATCH8, FASLG, RAPGEF2, SON, ATG2B, QRICH1, KIF13B, ERCC5, OSBP, ZNF304, ZNF274, STX3, USP6NL, SEMA4D, WARS1, POLR1HASP, DNAJA1, DUSP14,
AQR, MAST4, CPSF6, TBX3, RBBP6, CENPC, TPR, USP24, ABCD4, ZNF227, TFCP2, BCL9, NUP98, ADAMTS9, AIFM1, TCERG1, KHDC4, CCNJ, PSIP1, RSRP1, AARS1, FYN, GPATCH2, DYRK1A, HSP90B1,
ZFYVE26, RPS11, HIVEP1, INPP4A, RPS19, TNKS, POU2F1, UPF3B, ITSN2, NXF1, ARF1, ITK, MYCBP2, WDR19, GIGYF2, DHX8, CPEB1, BAG3, ZBTB39, MSANTD2, XPOT, PIP4K2A, CYLD, CASK, ATP2A2,
MYOF, RREB1, PRP4K, CREB3L2, NPC1, SRPRA, RANBP2, TULP4, KDM3A, APOL6, ZBTB40, SETD2, RACK1, HLA-DOB, HNRNPU, SLAMF1, LUC7L2, ZCCHC8, RSF1, DDX5, POU2AF1, RNF38, TMBIM6, IGF2R, PITRM1,
PRDM1, FEM1C, SFSWAP, ARHGEF2, CEP85, ADAM28, DDB1, TUT4, ASXL2, EPB41L3, EGFR, PASK, IRF1, KMT2A, FKBP11, RNF10, HMBOX1, RSRC2, ARHGAP19, LRBA, PPP2R3A, UBAP2, ZRSR2, PBRM1, CHD7,
MSN, ZNF211, CNNM2, ZBTB43, NUP210, ATM, XPC, DCP1A, ATF7IP2, MYLIP, SLC6A16, MARS1, ATRX, MAN2B2, PARP4, SLC7A1, ELAPOR1, CEMIP2, CWC25, HSD17B4, SYNRG, ZNF75D, TMEM131, CCDC28A, SIK3,
NELFA, SQSTM1, ZNF84, KDM3B, NEK9, PNN, PTBP1, CTNNA1, WDR44, FAF2, BTG1, CELF2, EIF4B, GOLPH3L, KIF2A, MBNL2, ST7, FBXO46, ZNF175, TIMELESS, SLC25A38, ADCY7, BPTF, PLAG1, SLIT2,
PLD1, TRAPPC10, STAT5A, SPG21, RBM47, SERPINH1, PMEL, FOXJ3, NUCLEOLIN, TNIK, PABPC3, GCC1, AFF4, UBE2A, BCL2L13, RNF111, DHX57, FBXL7, EIF1, PDIA6, SF3B1

Gene list: BRD-K80196706
